etidronic acid
Homo sapiens, DSigDB

Evidence: expression signature from Connectivity Map microarrays

Down in MCF7 cells (1):
- EGR3 (early growth response 3)
